Set: icSARS CoV_24Hour_None_GSE37827
Species: Homo sapiens
Database: Harmonizome dataset GEO Signatures of Differentially Expressed Genes for Viral Infections
Study: GSE37827
Link: http://www.ncbi.nlm.nih.gov/geo/query/acc.cgi?acc=GSE37827
Set type: virus perturbation
Association: gene-virus associations by differential expression of gene following viral infection
Measurement: gene expression by microarray

Increased expression (300):
ST8SIA5, APOBEC3G, PREX1, HAPLN1, FAM151A, CNN1, FYB2, CYTIP, CYP1B1, LOC643201, RILPL2, SLC13A3, CH25H, FAM163A, CCDC42, DNAH8, EGR2, PDE3A, PROX1, IL12A, AICDA, PANK3, ABCA11P, ATF2, FAP,
MIR100HG, LOXHD1, C9orf85, IFI16, GARNL3, DKK4, XAGE5, COX7A1, LOC100509814, RAB7B, PTH2R, APOD, CSN1S2AP, ZNF844, RNF157-AS1, APOB, LOC100131864, KLRC3, HRCT1, SAMD15, PRICKLE1, SRF, RIMBP3, NOXRED1, LHX9,
PNPLA8, TPPP, KDR, ANKRD55, GAS2L2, STGC3, SDR42E1, LOC100131508, CXorf58, TNFAIP3, SND1-IT1, VSTM2L, SNX29, GNGT1, ATF3, VPS54, PYGO1, PENK, HOXA1, QRSL1, OR1F1, NEGR1, NCAM1, SLC12A6, LOC100130285,
LOC100132790, AMIGO1, KLHL13, NPAT, TIPE3, TMEM71, CES4A, LOC100131510, LIM2, CCN4, WT1, EMCN, ANKFN1, STPG4, SLC25A2, HSF2BP, LOC100507530, SLC4A10, DKFZP434C153, RABGAP1L, MRFAP1, SH2D1B, TPTE2, RPRML, DDX24,
PYDC1, KRT6A, PRLR, GP5, C16orf54, OR7A5, GPR101, HS6ST1, TTTY9A, LOC286272, AFM, ZNF847P, FHAD1, CATSPER3, OPRM1, LINC00189, SNTG2, DKK2, DIO3, RP9, LIFR, ADSS2, GAB3, TTTY15, ASXL3,
KCND1, IRF8, CKMT2, KERA, POLR2M, ANKS1B, LRCH2, CD52, CD34, DDX60, HSPA6, PHYHIP, WHR1, CLRN1, LRRTM4, MIR9-1HG, SNRK, ZNF507, LOC100506700, UBB, GCSAML, APOA1, YPEL2, ZCCHC7, SPINK13,
ZNF44, RNF152, CDH6, NR3C1, CNTFR, ZNF300P1, CNRIP1, KCNJ9, LNX1, GOSR1, DCX, CHRM3, SMYD1, P2RY2, CCDC174, MYT1L, CCDC83, GCNT4, LRRN4, C2orf80, CRYBA2, PCDHB12, LOC100506031, CD3D, ZCCHC13,
TAS1R2, SIGLEC1, C6orf58, LINC00622, TMEM26, ADAM30, CD84, CCR1, LRRC15, UBE2U, BTBD18, LINC00324, HTR5A, GPR83, SYT6, LOC100130417, FAM193A, ZBED8L, ARHGAP30, ULK4, OTUD6B, XG, VSNL1, PLA2G2F, ADAM11,
MYT1, ZNF263, NR0B1, ANGPTL3, RPL34-DT, UBE3D, PTGFRN, ABRAXAS1, DACH2, ROBO2, NAV3, PPP4R2, LGR5, BOLA2, UNC13A, RSPO1, C8orf76, DLX4, EDN3, QTGAL, SLCO1B7, IGF1, ANKRD20A5P, ESM1, ACTN2,
SLC35F4, PCDH11X, NHERF4, SPATA4, PCDHGA5, CST7, OGN, TXLNB, RPUSD3, ARHGAP24, LOC645195, HSPA12B, USP21, ZNF555, SIGLEC10, GFPT2, ZBTB46, NPR3, CCDC38, NFXL1, TMEM74, FSTL5, FADS2, CLEC4D, ARSI,
LOC100652770, BTNL9, HEY2, GPR174, FAM76A, ZNF658, KLHL34, RNF115, RHOXF1, ZSCAN30, MYL9, BLTP3A, MICOS10P1, MOCS1, KL, CENPS, TBX15, MCMDC2, KRT36, SGCZ, EML6, KRTDAP, NAPEPLD, MARS1, HCK,
TTTY1, AURKC, SLC31A1, LUM, FOXO1, SCLY, ZNF549, BEAN1, KRT33B, LINC00320, ADCYAP1, LRRC31, CNTRL, MB21D2, CDH19, NDST1, FAM90A1, WDFY2, PHF7, ZBTB6, CRTAC1, ACTRT1, CEP85L, CHRNA3, PCDHGA3

Decreased expression (300):
SPACA7, MICB, RCVRN, SLC35D3, IL2, LINC00578, MUC3A, EPHA6, LOC100286922, ELOVL2, MYO1G, SP7, KCNJ2-AS1, DHODH, PCDHA1, TMEM200B, PCDHGB1, RUNX1, C8orf17, LINC00690, HPSE2, GPRIN3, GTF2E1, WBP1L, RNF180,
CDC20B, LOC439938, ADGRG4, SLC43A2, KRT5, EGF, TMEM119, CELF2, ARVP6125, PCDH18, OR12D2, SLCO1A2, HTR7P1, ZNF541, JAKMIP3, PCDH17, ELAVL2, OK/SW-CL.36, TERB2, ADHFE1, YWHAE, ARHGEF7, TMEM8B, FAT3, SOX14,
MRAP, DPPA2, NEAT1, SYT14, CSN2, UBE2L3, UBE2QL1, APLNR, CHI3L1, BBS9, MITD1, LOC100505498, MMP2, LOC100129781, SLC12A3, SPIN4, FOLH1B, GPR141, HCP5B, LOC100129572, LY6K, TPI1, LST1, VASN, ANKRD30B,
DLL3, SLC7A7, SERINC4, NAG18, SPON1, ARMC2, PRM2, TM4SF5, SPATS1, TNS1, ADAM18, CDK20, GZMA, KCNE2, KBTBD12, SPATA6L, TMEM132B, KCNIP4, SLC26A4, HYAL1, PRKG1, LOC441601, PLAC1, HOXD4, MBL2,
NACA, SHISA2, GARIN5B, FLJ40194, SLC47A2, PRO1483, CNTNAP4, GPR4, SLC16A4, H3-3A, LOC100131195, LINC00305, HIC2, ARMCX4, ATP6V1E2, SETP4, COG8, LINC00260, SLC25A35, RHBDD1, FCGR2A, CSPG4, SPTBN5, LUZP4, RUNX2,
BPY2B, SOX3, KCNK17, SLC26A3, GUCA1A, MYL10, SARS1, BCAS3, CYP11B2, RET, PRKD1, SKIDA1, FBN2, ZFPM2, ABCG8, SLC8A3, HTR6, LAIR2, COQ8A, SPANXA1, LAG3, LINC00208, KLKB1, LGALS16, PROK2,
HPS1, SMARCA1, LOC100289230, TOM1, APOC2, FGF10, CST8, CACNA1S, AMELY, GPR26, OR8G2P, TDRG1, SPART, AQP1, PPP5D1P, LCE3C, CALB1, DCD, RSPH1, ABAT, KCNJ12, FASLG, TM4SF4, DDX43, CCDC127,
OR2A25, IGSF11-AS1, CHSY3, MPPED2, FDCSP, PFDN2, SFTPA1, TSLP, AMPD3, KRT82, FKBP6, GAFA2, TRPV4, SHISA3, REG1CP, SLC38A4, KRTAP9-4, ADCY4, ZP4, PDK1, VWF, GABRA3, TENT5D, CLDN22, LLGL1,
XIRP2, CGB2, EPHA7, GOLT1A, CLCN6, LOC541473, MED20, CYP3A4, CTXN3, DYRK3, APOC3, PROZ, DHRS7C, RPS6KA1, SLN, FANK1, KCNK16, B4GALT3, CAT, MYOZ1, HAS2, KCNK13, DGKB, RNF183, C20orf203,
ATRNL1, PNCK, PID1, NRXN1, SPOCD1, IDI2, CD164, TSTD2, SIX6, ADAMTS18, DNAJC5B, GLS, RNF150, PLPPR5, LOC100289098, KLRF2, C1orf94, AMZ1, WNT8A, BNIP3L, FAM204A, LOC643797, MRO, HTR1A, METTL13,
QDPR, BMP8A, NKX3-2, PDILT, ASPDH, FERMT1, TMC1, PTGER2, PCDHB16, KCNRG, DVL2, CYB5R1, LOC349160, OR11G2, OR5AP2, MT1M, GPR146, OR8G1, FAM20A, CCDC196, KLF17, KCTD4, PCYT1B, LRP2BP, SLC7A14,
OBP2A, PROC, S1PR3, FIBP, COL2A1, LAMB2P1, SGMS1, IMP3, ZNF577, AZGP1, VCX2, STK32A, CNTN3, FGF19, SVEP1, CDKL2, TMBIM6, NTSR2, M6PR, TMEM59L, RBMXL3, F2RL3, DNMT3L, WIPF1, IFT70A
